Organism: Homo sapiens
Source: Enrichr library LINCS L1000 Chem Pert Consensus Sigs
Set type: genes differentially expressed after treatment with a drug or compound
Resource: https://maayanlab.cloud/sigcom-lincs/#/Download

Up-regulated or higher (243):
CDK1, EPHB2, ACO1, PHYH, AZGP1, CD2, CANT1, CALR, BAG1, LRIG1, PFKM, CLCA1, CD9, LPIN2, CLC, HLA-DQA1, GNE, NME4, SI, GALE, SIDT2, ANPEP, EMP3, SRC, AXL,
CRISP3, TPSAB1, IRS2, TNC, TTC13, KLHL9, ZWINT, PDGFC, TNIK, ASPH, SLC37A4, MLLT3, SAMSN1, CHAC1, PRRC2C, GCN1, HDC, COL4A5, DEFA5, COMT, TMEM106C, FADS2, TPD52L1, MINPP1, LHFPL2,
MAMLD1, LEF1, TPSB2, IGFBP2, CYBRD1, CSGALNACT1, IARS2, DAD1, ALOX5, SUCLG2, SLC38A1, PDLIM4, ROBO1, KLRK1, LCN2, DUSP2, SLC25A15, OSBPL10, RTN3, PRKACB, SOCS1, PMP22, FANCI, TESK1, P4HA1,
VCL, BASP1, TMEM147, CCL4, B4GALT5, HLTF, MCM3, COL9A2, INPP5A, WWC3, ATP2A3, SLC36A1, MMP9, TMEM158, GHR, KIF18B, CXCL13, SMARCA2, SOX9, FKBP10, DEGS1, KIF11, PHGDH, DVL3, AMIGO2,
APOE, MYH9, CEMIP2, SERPINI1, DNMT1, HNMT, SLC24A3, PDE10A, PIK3CB, TRIB2, GZMA, PPP3CA, MELK, STC1, CERK, SLC7A5, TM7SF2, NEDD4, GNAS, TBC1D4, CXCL11, ZFP36L1, RAMP1, CPA3, CST7,
MLC1, CSRP1, GATA2, DGKD, PLCB3, GPNMB, ADAMDEC1, TIMP3, CNN3, MTRR, MAP3K5, TFR2, ODC1, RRS1, ARNT2, SGK1, NOTCH2, TLN1, CD40, CPB1, CYFIP1, CKAP4, CRKL, ITGAV, REG1B,
ESYT1, SCD, MAST2, APLP2, ATP6V0E2, APBB2, RERE, CDCP1, SVIL, PIK3CD, PID1, SEMA3C, PDLIM7, FKBP4, CSPG4, SLC20A1, DEFA6, RACGAP1, SLC7A1, CPE, ITGA2B, CXCL10, APOC1, ALDH18A1, KANK1,
COPG1, LRP5, TLR4, ACADVL, GOLGA8A, HPSE, ITK, UGT2B17, COMP, UBE2C, KCNS3, RAB5B, CD320, CCL8, STAT3, TM4SF1, MBTPS1, TBX3, IL7R, LRBA, TOP2A, UAP1, GALNT1, PRG2, FAP,
QSOX1, TARDBP, IKBKE, TSPAN14, IGFBP1, TGFB1, GZMK, PENK, CSF2RB, SLC19A2, ZCCHC14, TAL1, PLD3, C1QA, CXCL9, IFRD2, REG3A, FOXM1, SAMD4A, TGFBI, PIGT, ADARB1, PEX11A, SMAD7, NUPR1,
POU2AF1, PRKCI, GNG11, ARG2, PDGFRA, CLGN, SOX11, DDAH1, GPD1L, TMPRSS2, SIGLEC1, ESPL1, FIS1, SPINT2, PLA2G7, TROAP, ADCY6, STK26

Down-regulated or lower (244):
ABCA8, ACSF2, ACTA2, ADAM28, ADAT1, ADD3, ADGRG2, AGTPBP1, AKAP12, ANK2, ANO1, AQP1, AREG, ARHGAP29, ASRGL1, ASS1, ATF3, ATG3, ATP5PD, BAMBI, BBOX1, BBX, BCL3, BEX1, BGN,
C7, CA12, CALML3, CASP2, CCNB1, CD200, CD93, CDKN1A, CDKN1B, CDKN2A, CFI, CLDN10, CLIC1, CLIC5, CLU, CNDP2, COBL, COL4A3, COQ8A, CORO1A, COX5A, CRIP1, CRIP2, CRK, CRYAB,
CSRP2, CSTA, CX3CL1, CX3CR1, CXADR, CXCL12, CXCL5, CXCL8, CYB5A, CYCS, DAXX, DEFB1, DNAJB6, DNTT, DYNLL1, DYNLT3, E2F2, EIF1AY, ENPP2, F2RL1, FABP5, FAIM, FDXR, FERMT1, FGFR3,
FLRT3, FLT3, FOXC1, GABRP, GAS7, GDF3, GJA1, GNA13, GNAI3, GPER1, GPM6B, GSTP1, GTPBP8, HBB, HEY1, HMGN3, HOPX, HSP90AA1, HSPA2, HSPB1, ID3, ID4, IFI27, IGFBP4, IRF1,
IRF7, ISG20, ITGB1BP1, ITGBL1, IVL, JPT1, KAZN, KDM5D, KLF4, KLF6, KLK10, KLK11, KLK6, KPNA2, KRT13, KRT14, KRT17, KRT19, KRT23, KRT5, KRT6A, KRT6B, LAMP5, LDB2, LTF,
LY6D, LYPLA1, MAGT1, MAL, MAOB, MCAM, MCL1, MID1, MKNK2, MME, MMP7, MRPL15, MRPL18, MRPS2, MX1, MYLK, NEBL, NEFM, NFASC, NHERF1, NPIPB3, NPR3, NR2F2, NREP, NRN1,
NUDT9, NUP85, OLFML2A, OPN3, PCNA, PCTP, PDZK1, PEG3, PLCB4, PLK2, PLLP, PLS3, PODXL, PPA1, PPP1R13B, PPP1R16B, PQBP1, PROM1, PSMA7, PSME2, PTHLH, PTX3, PUF60, RAB11FIP1, RAB40B,
RAP1GAP2, RAPGEF5, RBM34, RCBTB2, RETREG1, RHCG, RIDA, RMND1, RNASET2, RNF125, RSL1D1, RTP4, RUFY3, RYBP, S100A2, S100A7, SCD5, SCGB1D2, SCGB2A1, SCNN1A, SDC1, SELE, SEMA6A, SERPINB2, SERPINB3,
SERPINB4, SERPINB5, SFTPC, SLC30A1, SLC35A5, SLC47A1, SLC4A1, SLPI, SPINK1, SPINK5, SPRR1A, SPRR1B, SPRR3, SSBP2, SSR3, ST6GALNAC2, STAR, TACSTD2, TAGLN, TARBP1, THBD, THBS2, THY1, TIGAR, TIMM9,
TMEM176A, TMEM176B, TMEM230, TP53I3, TPPP3, TRIM22, TRIM29, TUBB2A, TXN, TYRP1, U2AF1, UGT2B28, UMOD, VAMP5, XPO7, ZBED2, ZNF264, ZNF277, ZNF430

Gene list: UK-383367
